Organism: Homo sapiens
Source: Harmonizome dataset LINCS L1000 CMAP Chemical Perturbation Consensus Signatures
Set type: small molecule perturbation
Association: gene-small molecule associations by differential expression of gene following small molecule perturbation
Measurement: gene expression by L1000 assay

Increased expression (255):
CYCS, ACAA1, DYNLT3, MOK, SLC37A4, CASP10, GLDC, TARBP1, RIPK4, C1orf116, AMD1, NAP1L3, IKZF1, SERPINB9, FBXO2, NDUFC1, PTPRG, IL12RB2, GPX3, CCR6, USP36, THEMIS2, BHMT2, ID4, TIAM1,
SPARC, VPS11, TFDP3, TRPV2, FGF18, TASP1, OXT, SYNCRIP, RCAN3, DNAAF5, GPX7, TERT, EIF3B, RHOD, GAL3ST4, DKK2, TRIM38, CX3CR1, EBLN2, CDCA4, IQSEC3, EPHX2, FKBP9, SLC2A9, ARFGEF2,
PTPN11, BEX4, ISYNA1, CP, COPZ2, AKAP7, LHFPL6, MFAP5, ADCY2, AKAP13, CHI3L2, ZNF134, ADAM9, IBTK, HCLS1, LLGL2, NQO2, CPPED1, SEPTIN4, DLEC1, ALDH4A1, CTNND1, PLA2G5, ANGPT1, EIF2D,
NOL11, BAHCC1, CTNND2, SIRPB1, SKI, SORBS3, NUDT11, SELL, FEZ1, CPN1, C2CD2, CCDC86, TPPP3, SDC4, WBP4, PKNOX2, PAK1IP1, NOP53, CFAP45, EOGT, GRHL2, ZNF268, FSTL1, TNPO1, RPGR,
CHST2, PUS1, UBE2V2, IL6R, OPRK1, GCKR, CYB5R3, NXF2, DDX43, KIAA0319, SSH3, ADRB2, NEDD9, ELOVL2, BST1, FXYD6, POMC, KAZN, PLSCR3, LDB1, HLA-E, GCGR, CAMK2G, LIMCH1, ECM2,
EPCAM, ELP5, EPHA1, TRAPPC4, ZNF606, NLRP3, SCRG1, ASIC2, MAGEA8, EDEM1, LGALS2, RNF122, PPP2CB, CCL20, SEPHS1, PHACTR2, UBE4A, AHR, ACVR1B, ARPC1B, LZTFL1, CHD1L, NPLOC4, SLC20A2, NHERF1,
FICD, PPP6R2, SLC39A14, DLD, SH2D1A, MPDZ, NAMPT, IL15RA, ZNF83, MAFF, TNFAIP3, APBB1, HTATIP2, ST6GAL1, CLDN7, RGN, MR1, TSHB, ATXN2, PLEKHM1, STK3, PSMD12, ELN, SORL1, ANAPC1,
CYP4F11, WASF3, EI24, PXDC1, ABLIM1, SUN1, NFKBIA, PUS3, ABCA8, ACTR6, CYP7B1, RAD23A, MYO6, LETM1, COL8A2, C3, ST6GALNAC5, RABGGTB, DHTKD1, FAM149A, SARS2, NMT2, YME1L1, KIF3B, CNKSR1,
DNAI7, S1PR1, AEBP1, TJP2, QKI, PLCB2, ECHDC3, GHRHR, VAMP2, CHRD, CACNA1H, ERBIN, NT5E, PNPO, CLIC1, PNKP, OGFOD3, FADS1, CSPG4, SRPX2, FGFR3, GALNT11, BLTP3B, CPVL, SP140L,
CD1D, UBTD1, TSC22D2, TMEM100, VHL, NINJ2, EZR, PRR5, ZBTB10, RNF6, CASP4, ZNHIT6, ROCK1, NLRP2, KCNJ6, NDUFA3, FOXO1, C1R, RIPK2, RETREG1, UGGT2, GPN2, DNAL4, CEBPD, LYRM9,
PAX3, SNHG32, CEBPB, H1-2, ATP10A

Decreased expression (320):
SIRT3, NPRL2, NFATC4, CD40, CEP57, PPARG, CCNB2, ADAMTS3, ZNF804A, OTUB2, HSD17B11, DCX, DEFA5, SLCO4A1, TBP, AGPS, CHIC2, HPGD, ZNF250, TMEM11, HERC6, LHFPL2, QPCTL, RAB5B, GOLGA1,
CLEC5A, EOLA1, TCN1, PCP4, ZNF556, PPP3R1, DEPDC1B, KDM3A, FPR3, DAD1, SCRN3, NCF2, FOXRED2, CTSC, EGF, ARSF, ADAM20, PRKAA2, RGP1, NOL4, FUT8, CLTA, TBXA2R, EPHB2, CD320,
NGDN, CCL11, NEDD8, TCEAL1, NTRK3, HK2, ODF1, CDKN1B, ATG16L1, SCGB1D2, ZSCAN9, PDE7B, GLE1, PROX1, RGS6, RORB, IDH3G, ARF4, TSHZ2, MNDA, PLCXD1, UBFD1, SLF2, BACE2, BFSP2,
TFF3, ATG10, ATP12A, WDHD1, C11orf68, FUT6, KIR2DL1, NR1H3, TMLHE, AQP9, HOXD10, CSRNP3, APOBEC1, PPP1R9A, TMEM45A, TMEM187, TFF1, LDAH, PRSS53, MAMLD1, SDAD1, PIGC, STRA6, FGF23, RELN,
AKAP5, CALR, EMD, LYZL6, AOPEP, OTULINL, CRNKL1, IFIT1, TLR4, PTPRO, GUCA1A, ZNF589, ZNF189, ACRV1, POF1B, PRAMEF12, BTRC, RBM4B, KCNMB1, TFAP4, SAMD9, RPRM, CAPN6, DPEP1, CKS2,
MAX, MUC5AC, PDE10A, FFAR2, ELAPOR1, PDE3B, NOX1, CLN3, IRF9, CCL24, CST7, GCA, ABCC5, SPINK4, FERMT1, ASPHD1, CCRL2, ITGB1BP1, SLC12A2, TXNL1, PDIA2, PLEK, CDK5, CACNA1D, MAP2K6,
PLCB4, STYXL1, EOLA2-DT, KLK12, TMEFF1, TMEM186, IGBP1, KIF11, TACR2, RNF167, SCGB2A2, CASP2, GABRG3, DDX25, SNTB2, ECEL1, TRIM32, PCCA, POT1, MECP2, PTH2R, TRAF5, RAP1GDS1, ADRA2C, MTARC1,
TAF7L, HERC3, PAN2, GK3, ATP2A3, C1orf105, SLC5A1, CEP152, METTL25B, IL18BP, RPA4, CLCN1, CAPN9, TNFRSF11A, CD209, ATP6AP1, EIF3F, PDCD4, UBE2I, NVL, RAB26, GPNMB, PGAP4, MRPS30, ODAM,
PRLR, ANKZF1, CCL8, INPP5J, PDE2A, OASL, PAK6, PDE3A, AP1S1, ZFP2, OLAH, ZCCHC4, PLCL2, PRSS3, EOLA2, TMPRSS11D, UGT8, CCR3, ITGA2, EPB41L4A, ANXA13, WASF1, ANKRD17, CDH2, BAG5,
INTS7, APPL1, TAGLN3, MYL5, SPINK1, CTSE, TXLNG, HOXD3, SDHAF1, FLNA, PEX1, TMEM106C, KIR3DL1, APMAP, KCMF1, IFITM1, COPS7B, OGG1, CCDC88C, OXA1L, NR5A2, SLAMF8, MED6, NSDHL, EIF5,
LDOC1, GLUL, CRHR2, PFKFB4, ACSL5, EIF3H, ERCC4, ACIN1, RNF186, ELANE, FSHR, KCNV1, ACSBG2, SSR2, RIGI, OGT, MMP12, FUT3, KDM4B, GABRE, SH3BP1, TSPAN9, UBQLN3, CYP2C18, MKLN1,
FSTL4, RAP2C, CNTN6, TRIM21, PDK1, CEP68, RTRAF, KCTD7, CXCL11, GNAI1, MARCHF7, GGTLC2, CLEC1B, UNC13B, ATP10B, RABAC1, REG3A, CRCT1, ASH1L, CRISP1, NRBP1, PIK3C2B, ADCY8, ATP6V0E1, TDP1,
STK10, CLC, ADCY6, CRH, ANO3, REXO5, ZFAND6, IST1, TRAPPC14, HERC5, NCF4, AP1G1, PSCA, CYP24A1, DDO, TBL1XR1, KHDRBS3, NUSAP1, POPDC2, IKBKG

Gene set: levocabastine-hcl
